Set: AA-14-DQ28_0.01uM
Species: Homo sapiens
Database: Harmonizome dataset NIBR DRUG-seq U2OS MoA Box Gene Expression Profiles
Description: Dose=0.01uM, Estradiol (Novartis, 5757)
Link: https://pubchem.ncbi.nlm.nih.gov/compound/5757
Set type: drug perturbation
Association: gene-drug perturbation associations by differential expression of gene following drug perturbation
Measurement: gene expression by RNA-seq

Increased expression (5):
BUD31 GNA12 SERPINA6 MYL6 PPDPF

Decreased expression (1):
HERPUD2
